CEP43
Homo sapiens, Harmonizome dataset LINCS L1000 CMAP CRISPR Knockout Consensus Signatures

centrosomal protein 43 (NCBI Entrez Gene Database, 11116)

Link: https://ncbi.nlm.nih.gov/gene/11116
Set type: gene perturbation
Association: gene-gene associations by differential expression of gene A following perturbation of gene B
Measurement: gene expression by L1000 assay

Increased expression (250):
IGFBP2, MSLN, COPS7A, TSPAN8, PODXL, PLAT, BAMBI, SERPINA3, CXCL8, WFDC2, SRPX, TFF3, MUC16, TCN1, SERPINF1, HEY1, MME, C3, ASRGL1, RAMP1, MDK, CNTN1, GYPC, CYBA, SELENOW,
RGS5, IFI16, CXCL1, ASCL1, E2F2, RGS4, CXCL5, MSMB, DDX11, SMC1A, UCP2, DYRK3, RGS10, HMGA1, TESC, FCGBP, MOXD1, SPRY4, FOLR1, ADH1B, TPPP3, UBE2S, PDGFRA, IFI27, ELK3,
ENOPH1, GMDS, TSPAN1, NES, CCNB1, CST1, SCGB2A1, TMPRSS4, PTN, SRPX2, PPBP, ARID4A, SLC1A5, BPIFA1, OXA1L, TCIM, NDUFA9, MMP10, ICAM2, SORBS3, MAL, GNAS, ARHGDIB, CXCL3, PWP1,
MUC5B, IER3, CREB3L1, ADD3, IKBKE, LGR5, MNAT1, CD59, STEAP1, TFF1, XIC, CEMIP, SMAD2, MLF1, DDIT4, SERPINB6, HCLS1, RFTN1, MRPS16, CD1E, ZW10, DCN, CCL20, ATP1A1, TAC1,
TNFAIP3, PAMR1, FABP5, THBS4, MUC2, PEX5, IGFBP6, PITPNC1, IMPDH2, PTPRN2, PLEKHB1, DIMT1, MRPS2, TFPI2, FBLN5, KLK11, BTBD1, COL6A2, AGTR1, HOXB6, MBOAT7, MAP2K6, MYH7B, GLUL, CD27,
DEPP1, C7, OXTR, ELOVL2, NRN1, ENO2, TCTN2, A2M, C1orf54, IFRD2, LPXN, EIF4EBP1, CCNB2, PLTP, MYH10, SPON2, RARRES1, RPS9, TM9SF3, PCSK1, SMARCD2, LXN, NGRN, RTN2, PBK,
TRPA1, MAOA, SERPINB9, PMP2, PELI1, MEOX2, CORO1A, KCTD12, C1R, LCK, PUDP, PTTG1, CIRBP, MXRA5, DMAC2L, NDUFB8, PTGS2, DPEP1, CLIC5, SOD3, TUBA1A, DYRK4, DOK5, PRMT1, SLC43A3,
LINC00623, BBOF1, DDB2, SOX17, GPX1, MUC4, EEF1D, FPGS, ELF3, GPX2, SPRY1, LCN2, MSX1, ODC1, PITX3, LEFTY1, LRRC23, SPRY2, SIVA1, TNFRSF17, ID3, LGALS4, APOD, TGFB1I1, BEX3,
EEF1A2, CD320, CNIH3, CXCL14, SLC25A6, PIK3IP1, MST1R, PLK1, ITM2A, WBP11, LCP1, ATP10B, ALDH1L1, G0S2, CHODL, SH2B3, NSDHL, MMP3, GSTO1, PF4, MIA, P2RX5, SCGB1A1, TBX2, RET,
DLGAP5, SERPINA1, WNT2, CFH, PCCB, TIMM9, BHLHE41, EXOSC5, SPA17, FAM171A1, OAZ2, RUNX1, MAB21L2, NEK2, GPRC5A, CHAC1, BIRC5, THYN1, TAGLN2, PAEP, STC1, COL6A3, FOXG1, CDCA3, PRMT5

Decreased expression (249):
S100A8, PHACTR2, CITED2, MTCL1, DNAJA3, HPGD, TMEM45A, ELANE, SLC38A1, HSPB8, AKR1B10, OPN3, PCNA, GLS, SERPINB2, HOPX, TRIB3, S100A9, LGR4, ADCY9, DSP, CLU, PLOD2, CTSA, AKR1C3,
LYST, EZR, COL4A5, KRT16, KYNU, EFHD1, STC2, KANK1, CXCL11, PLAGL1, CEACAM6, PDGFC, LDOC1, TPD52L1, MMP2, SIRT3, COBLL1, CST6, RHOB, GOLM1, KRT18, AZU1, FZD5, EIF1AY, KDM5D,
PON2, ELP1, WT1, AMOTL2, ITGAM, TLE4, DSTN, MAP7, ZNF91, GSTM3, TUFT1, ADARB1, CUX1, SLC16A1, NOTCH2NLA, FNDC3B, DUSP5, SPRR1B, S100A10, PRTN3, MAN2A1, IMPA2, PPL, CXCL9, MNDA,
PTGER4, CRYAB, SLC1A3, SELENOP, TMEM131, TMEM230, RIN2, TPSAB1, GNS, CALD1, PILRB, CHKB, PDGFD, VDAC1, TCTA, SLC24A3, GUSBP3, KRT17, ERMP1, BEX1, GDE1, WASHC4, ANXA4, TTC39A, ZZEF1,
COL5A2, HMGCS1, NPIPB3, MXI1, LONP2, CSAD, CRIM1, SCGB2A2, AHCYL1, ABCC3, PLXNB2, CST7, PERP, CALML5, CSTA, CAV2, GLIPR1, RTN4, MICAL3, BLNK, CA2, SERPINI1, GBP1, SNAP25, TARP,
ZMIZ1, ZEB2, CLIC3, CCNG2, TNS3, LGALS2, CES1, CXCL10, GRAMD2B, ORM1, DENND5A, PGRMC2, WSB1, LEPROTL1, CPE, FHL1, AMIGO2, RAB8A, IL32, TYMS, KRT7, MICAL2, DMXL2, SOWAHC, S100A7,
SCAF11, INSIG2, PFKP, PPP4R3A, TFEC, ZNF117, REEP5, CLCA2, MAF, MS4A3, OSTM1, APMAP, MEST, LITAF, G6PD, P2RX1, SPRR2B, MET, COL11A1, GOLGA8A, ZNF512B, RBPMS, ABCC1, YWHAB, FCER1G,
RAI14, TIA1, COL5A1, IFI44L, KRT1, GMCL1, ARG1, RTL8C, STK26, RASSF2, CXCL13, TUBA4A, DNAJC13, RUBCN, HIC2, NPR3, NDRG3, CTBP2, CREB3L2, TENT5A, ACSM3, KCTD5, DSC2, PPP2R5E, SIK1,
AKAP9, NIT1, RIT1, KCNJ16, ADAM10, RAB1A, CPD, CTSG, DENND4C, CRCT1, SOCS1, PLA2G4A, IL18, P4HB, AOPEP, RNASE3, COG7, ITGAV, ASPH, ZNF160, FGFR2, TES, L3MBTL1, HACD1, NEDD4,
SOX9, PLCB4, ADGRG6, NFATC3, CCN3, DLG1, PIK3CD, ZNF562, ACSL1, TSPO, TPP1, ATG3, PPP1R3C, GJA1, SPRR1A, STK38, NFYC, PXDC1, DHRS2, S100P, ADGRA3, ABAT, CCL8, KLHL9
